CPC004 HCC515 6H-daunorubicin-10.0
Homo sapiens, Enrichr library LINCS L1000 Chem Pert

Set type: genes differentially expressed after treatment with a drug or compound
Resource: https://clue.io/

Up-regulated or higher (66):
- ULK2 (unc-51 like autophagy activating kinase 2)
- IQCC (IQ motif containing C)
- REEP4 (receptor accessory protein 4)
- CYP2E1 (cytochrome P450 family 2 subfamily E member 1)
- DOCK2 (dedicator of cytokinesis 2)
- SEPTIN6 (septin 6)
- NR0B2 (nuclear receptor subfamily 0 group B member 2)
- TAF1D (TATA-box binding protein associated factor, RNA polymerase I subunit D)
- CBLB (Cbl proto-oncogene B)
- ALOX5AP (arachidonate 5-lipoxygenase activating protein)
- ING1 (inhibitor of growth family member 1)
- PPP2R5D (protein phosphatase 2 regulatory subunit B'delta)
- RREB1 (ras responsive element binding protein 1)
- CASQ2 (calsequestrin 2)
- RAD50 (RAD50 double strand break repair protein)
- NPL (N-acetylneuraminate pyruvate lyase)
- NR0B1 (nuclear receptor subfamily 0 group B member 1)
- KRT13 (keratin 13)
- PARM1 (prostate androgen-regulated mucin-like protein 1)
- EID1 (EP300 interacting inhibitor of differentiation 1)
- PPP3R1 (protein phosphatase 3 regulatory subunit B, alpha)
- NPEPL1 (aminopeptidase like 1)
- CACNG4 (calcium voltage-gated channel auxiliary subunit gamma 4)
- NRXN2 (neurexin 2)
- ZNF83 (zinc finger protein 83)
- IGF2R (insulin like growth factor 2 receptor)
- LIMCH1 (LIM and calponin homology domains 1)
- PPP2R5A (protein phosphatase 2 regulatory subunit B'alpha)
- PRPF18 (pre-mRNA processing factor 18)
- FEN1 (flap structure-specific endonuclease 1)
- ATP8B2 (ATPase phospholipid transporting 8B2)
- RBCK1 (RANBP2-type and C3HC4-type zinc finger containing 1)
- ATP6V0A1 (ATPase H+ transporting V0 subunit a1)
- PDIA5 (protein disulfide isomerase family A member 5)
- INF2 (inverted formin 2)
- SHTN1 (shootin 1)
- BAX (BCL2 associated X, apoptosis regulator)
- RPA1 (replication protein A1)
- HSPA1L (heat shock protein family A (Hsp70) member 1 like)
- IGFALS (insulin like growth factor binding protein acid labile subunit)
- KNL1 (kinetochore scaffold 1)
- P2RY2 (purinergic receptor P2Y2)
- BBC3 (BCL2 binding component 3)
- CIB2 (calcium and integrin binding family member 2)
- ZNF862 (zinc finger protein 862)
- TAF1A (TATA-box binding protein associated factor, RNA polymerase I subunit A)
- ITPR1 (inositol 1,4,5-trisphosphate receptor type 1)
- LHCGR (luteinizing hormone/choriogonadotropin receptor)
- KBTBD11 (kelch repeat and BTB domain containing 11)
- PNMA2 (PNMA family member 2)
- COL4A3 (collagen type IV alpha 3 chain)
- INTS9 (integrator complex subunit 9)
- KAZN (kazrin, periplakin interacting protein)
- DICER1 (dicer 1, ribonuclease III)
- IFT122 (intraflagellar transport 122)
- RIPOR1 (RHO family interacting cell polarization regulator 1)
- TGM2 (transglutaminase 2)
- FOXM1 (forkhead box M1)
- PODNL1 (podocan like 1)
- ASS1 (argininosuccinate synthase 1)
- IDH3A (isocitrate dehydrogenase (NAD(+)) 3 catalytic subunit alpha)
- APOE (apolipoprotein E)
- TBC1D1 (TBC1 domain family member 1)
- ZNF821 (zinc finger protein 821)
- CHMP3 (charged multivesicular body protein 3)
- CYP1A2 (cytochrome P450 family 1 subfamily A member 2)

Down-regulated or lower (161):
CPD, CCR9, CTRL, AIPL1, ADH5, HOPX, PHKB, CD48, CREBBP, RAC2, PPIL2, ZNF586, PSMD9, CASP10, SGCB, REG1CP, FUT7, COPS7A, SPR, LPGAT1, PSMD2, ATP2C1, CYP20A1, DLEU1, HSD17B11,
HDAC6, STAT5B, ARL4D, TPGS2, ALX3, DUS2, METRN, EGFR, CCN2, STK25, AMACR, HOMER2, KIF14, HCG4B, FMO2, HLA-C, ERAP1, ASMT, HEMK1, GJB1, ANGPTL2, CSH1, HLA-E, AURKA, ARAP2,
DPYSL3, GLRX, ACVRL1, ABCA1, BTG3, KLHL21, CD5, PCM1, SPAG7, CCND3, TMCO1, FDFT1, EDNRB, FAIM, ESR1, AOAH, MNAT1, CALU, JPT2, PGRMC1, ADAMTS7, CHRNG, KHDC4, CCHCR1, ELK4,
CSTF1, HAND2, CACNA1I, PPIC, HTRA2, ARID5B, CRHR1, CARMIL1, DHPS, FSTL3, LIPA, CA4, HGF, FAM153A, CCT8, HBS1L, SH3BP5, MAP2K5, PSIP1, ATP2B3, AMDHD2, KAT6A, ICAM1, CKB, GALNS,
OXA1L, DPP6, BHLHE40, FAM149B1, FOXG1, HFE, HDGFL3, PRAF2, RPN1, FLJ42627, FOXP3, FOXC2, ARHGAP25, ASIC2, CYTH1, EED, DAG1, DMAC2L, NALF2, TCERG1, ARSL, NNT, PAN2, CHD7, CASP3,
ARHGAP35, ABCD2, DSP, DNAJA3, ANO2, IPO13, AQP1, BACH1, JMJD6, C11orf71, CYP27B1, ATXN7L1, ACAA1, CD6, SKIC2, FUT3, PHGDH, CYLD, ABLIM1, GRAMD1C, SMNDC1, BNIP3L, HROB, DNAL4, CERS4,
HEBP1, CLDN7, HLTF, ATP9A, GARRE1, EML3, ARPC2, AQP4, AP1M2, ATP2B4, CHD3
